Organism: Homo sapiens
Source: Enrichr library LINCS L1000 Chem Pert Consensus Sigs
Set type: genes differentially expressed after treatment with a drug or compound
Resource: https://maayanlab.cloud/sigcom-lincs/#/Download

Up-regulated or higher (248):
MPPED2, CLCA2, PAH, ISOC1, CXCL12, PCLAF, FRY, AMIGO2, KRT13, ZFP36L1, SCNN1A, TBX3, ITGB3, MGP, IL33, FGF13, DHTKD1, LGR5, GYPC, APOBEC3G, GYG1, MICAL1, PLCL1, RAB29, APOA1,
HOXC6, POLG2, MT1F, PLCB1, MRPL40, AKAP12, CAMK2N1, APOB, MXRA7, RBM38, CSGALNACT1, LAMA3, DUT, NOSIP, RUFY2, ITIH3, PRIM1, GZMK, TLE4, AMMECR1, KRT6A, PHLDA1, TSC22D2, NOX4, CCL5,
TBL1XR1, GNAS, RNF167, FCN1, CADM1, PCP4, CDH2, THYN1, KLK3, AKAP7, GNL3, PLIN2, AEBP1, EXOSC4, CHMP4A, CDC45, REXO2, DAAM1, IGFBP5, CALD1, GNPTAB, PLA2G2A, F5, ASAP2, RGS2,
SRPX, TF, RNF139, GATM, RBM34, HOXC10, SFRP1, STOM, GABBR1, APOA2, FXYD3, RAD51C, AHSG, SERINC5, MRPS16, HACD3, KLK2, SPRR3, FAM162A, GINS1, PDE4B, HPS4, RBMS1, DHRS3, AK4,
SRSF7, HDHD5, CDC25A, TFRC, KDM3A, CSAD, C2CD2, RND1, SORBS1, TYMS, DHRS2, NRGN, RBP1, S100A7, AOX1, STEAP1, LMCD1, ARHGEF6, MMP12, CSTA, ITGA4, ACTN1, NKX3-1, TUBB6, LEF1,
P2RY14, NCAM1, STK10, IGFBP2, PLN, S100A9, CCNA2, CENPU, LYZ, HMGB2, VLDLR, SPAG4, ARHGEF3, RER1, ALB, WNT5A, LPXN, SLC38A2, HBB, STK17A, ID4, PITPNC1, FPGS, DNAJA3, BEX1,
GREB1, FKBP1B, SELENOT, IFI16, DKK3, GDF15, SERPINF1, SERPINA3, MYH10, RHOB, GPR18, ARGLU1, ITGB7, ACAA1, RAB38, CCDC59, TNC, ERGIC2, AMBP, CNN1, ZHX2, LMO2, SPOCK1, ALDH1A3, SPON2,
CFI, APOE, CD99, DES, SLC5A6, RHCG, SESN1, KDM5D, RRM2, CD36, SOBP, PRKCB, TIA1, MPZL2, SELL, HSD11B1, BCHE, BCL2A1, TRIB2, CYP2E1, SCML1, ADRB2, SERPINA5, LAMP5, ALDH1A2,
SH3YL1, NUSAP1, TMEM255A, IL1RN, EMX2, SERPINE2, F12, S100P, ADM, KLF4, S100A8, HSD17B6, CD200, SORL1, GPX1, CRYBG1, LRIG1, LTB, SERPINB2, ASRGL1, LGALS3, GOLGA8A, KANK1, NUP37, LIPT1,
TRIM22, PTGER4, APOM, NRN1, PDLIM3, VCAN, AMDHD2, IRF8, TSNAX, GTPBP8, RNF130, NUDT4, FHL1, APOC2, WWTR1, PLOD2, SPARC, NPY, ATG3, TMEM126B, PLAAT4, OSBPL8, PEG3

Down-regulated or lower (245):
ABCC3, ACAA2, ACKR3, ACO2, ADGRF5, ADIPOR2, ADO, AGRN, AGTPBP1, AHCYL2, AKR1B1, AKR1C1, AKR1C2, AKR1C3, ANGPT1, ANK3, APLP1, AQP8, ARHGAP22, ARHGEF12, ARMCX2, ASNS, ASPA, ASS1, ATP6AP1,
ATP6V0D1, BACE2, BCAP31, BCAT2, BPIFA1, BTK, BTNL8, C1QA, C1QB, C3AR1, CALCA, CASP10, CBX1, CCDC68, CCDC92, CD14, CD163, CD248, CD40, CDA, CDCP1, CDH11, CDH17, CFTR, CGA,
CHAC1, CHGB, CHP1, CLCN4, CLEC5A, CLGN, CLIC5, CLU, COL3A1, COX6B1, CPA3, CPB1, CTNND1, CTSD, CTSZ, CXCL14, CXCL2, CXCL5, CYBRD1, CYP1B1, CYP26B1, DDAH1, DYNC1LI2, EFNA1, EFNB2,
EGR1, EGR2, EHD2, ELN, ENPP2, EPB41L3, EPX, ERCC1, F2RL1, FAR2, FBXO2, FCGBP, FPR1, FPR3, FUT8, FZD2, G6PD, GABRE, GAS6, GBP2, GCNT3, GLA, GOLIM4, GOLPH3, GOLPH3L,
GRN, GSTP1, GUCA2A, GULP1, HMGB3, HOXD1, HTRA1, IFIT3, IFITM1, IFITM2, IGFBP4, IGFBP6, INHBB, IRF2BP1, JADE2, JUP, KCNK12, KCTD14, KCTD9, KDM5A, KIAA0232, KIF3B, KLF5, KPNA6, KRAS,
LAPTM4B, LGALS4, LIMCH1, LRP2, LRRC8D, LYPLA1, MAP1A, MAP7, MBOAT7, MBP, MCOLN1, MCTP1, ME1, MFAP2, MLLT3, MMP10, MPZ, MS4A12, MSRA, MUC13, MXRA5, NAPA, NAT1, NBEA, NBPF10,
NCSTN, NEFM, NFAT5, NKX2-1, NMNAT2, NNMT, NOX1, NPC1, NR4A2, NSDHL, OLFML2A, OSBPL1A, OXA1L, PCSK6, PDE4A, PDGFD, PDK4, PELI1, PIEZO2, PIGR, PIP, PKM, PLPP2, PLVAP, PPP2CB,
PRG2, PRTN3, PTER, PTH2R, PTP4A2, PTPRC, PTX3, PUDP, PVALB, R3HCC1, RABAC1, RAP2A, RCAN2, RHOBTB3, RNASE1, RTN2, RTN3, SDHA, SELENBP1, SELENOP, SERPING1, SFTPB, SI, SIK1, SLC12A2,
SLC12A7, SLC26A3, SLC27A2, SLC34A2, SLC35F2, SLC75A1, SLC7A11, SMC1A, SNX11, SOWAHC, SPINT2, SQSTM1, SRD5A1, ST18, STAB1, STEAP3, STK39, STS, STX6, SUPV3L1, SV2B, SYNJ2, TECR, TENT4A, TGFB3,
TIMP1, TM4SF20, TMC5, TMEM140, TMEM176A, TPD52, TPSAB1, TRIM36, TSKU, TSPAN3, TUBA4A, TUFT1, UBB, UGT2B17, VSIG4, VTCN1, WASHC5, YWHAH, ZBTB43, ZNF148

Gene list: AZD-2461
